# SCAMP1

Organism: Homo sapiens
Source: CM4AI KOLF21J CRISPRi Gene Perturbation Atlas, Harmonizome

Up-regulated genes (249):
HUS1B CNGB1 HBA1 POU2AF1 IFIT2 DYNAP DMXL1 PDCD1 SERPINA10 SMYD5 PSMC3IP MSX2 IL37 RLIG1 FGL1 TEKT5 FAM90A26 LRRC28 TMEM71 CCDC85B LRRC8D CDCP2 ZNF132 COL26A1 GRAP2
ZIC4 RGN RIPK2 ASIC4 NOX3 PRODH2 C5orf46 EFCAB12 MKRN3 FBP2 VCAM1 PKDREJ PLEKHM3 FGF8 MYOC SAAL1 OR2A25 SCGB1A1 PLVAP CEBPE HOXB2 SLC17A6 SLFN12L MDFIC2 BOLA2
TMEM121 B3GNT8 PRSS33 SPEM2 TMEM128 VAMP2 MISP POU3F2 GPR52 DAW1 WFDC11 C7 ONECUT3 CDC14C MPO OR2J2 TMEM45B AMBN RGL2 PYGL FDX2 FCAR ADAT3 RGS8 GATA2
SLURP2 ZNF230 GPR160 TBR1 GSG1L2 ANGPTL3 NHLRC4 MMP12 CTAGE4 SYNGR4 RSPH10B SLC25A41 GH2 CATIP WAS LOC124903372 ZC3H11B EIF2S3B SPICE1 ITGAD ERVV-2 ITPRIP ROPN1L DNAJB11 SLC6A4
JAML RTP3 GRIA2 KCNIP3 ZNF80 GAD2 ACADM THAP7 RAE1 PODN DNASE1 CFAP65 ZNF596 HTD2 ZNF678 FPR2 ACSM1 GP5 SLC10A4 LCT MAFG TRIM31 CFHR2 F2RL3 PLCH1
OCM CLEC2A RNF26 EEFSEC RNASE6 OR2B11 SLC6A5 SLC25A40 CSAG3 RAX PATJ KCNN4 KIF2B FSCN2 MND1 ALOX15B LMX1B CABCOCO1 DYNLRB2 H1-8 DUSP18 HDC LAIR1 TLR9 CEACAM20
WFDC6 DERPC CREB3L3 TRABD AASDHPPT LHX5 BMX AMN SECISBP2L TRPM1 SLC30A3 MYLK2 SUPT5H NDUFAF3 CGB7 CCR8 GJB2 FAM78B ALKBH6 NAA20 GCSAM HGFAC SNX32 SLC39A12 ENDOU
RP1 PDC GDF7 PPP2R2D CYP2A13 NOL8 PRR4 AVPR2 OTOP2 C1QTNF1 GPR101 TMEM191B BUB1B TMPRSS11F PTPN21 FOXR1 RPEL1 ARHGAP20 GMCL2 LRRC72 OR1L4 COMP DUSP29 SOX15 H3-7
BLNK RSPH14 GAA PPP1R14D MAGED4 KRT86 DYNC1LI2 ALDH3A1 KCNA1 TAS2R43 ZNF777 PITX3 NPAP1 TIGIT GAS2L2 CYP26B1 FAM81B HLA-DQA2 HPGDS RNASE11 ASTL NLRP3 FOXD1 CACNA1I NPIPB9
FOXA2 CYP26C1 MED1 AZIN2 ODR4 ASCL3 RAPSN SMIM35 HNF4A METTL14 EID2 CD3G RRAD RGS4 OR52N4 FBXO40 TLE3 TNFRSF6B LY6G6C LHX2 ASZ1 SH3TC2 MROH5 MYOM3
